Organism: Homo sapiens
Source: Harmonizome dataset CMAP Signatures of Differentially Expressed Genes for Small Molecules
Set type: small molecule perturbation
Association: gene-small molecule associations by differential expression of gene following small molecule perturbation
Measurement: gene expression by microarray

Increased expression (98):
PCDHB13, FLJ11292, POU4F1, PAX2, BPY2, TSC22D3, CYTH3, CYP2C9, MUC5AC, ZBED4, HSPA6, RPS4Y1, ERN2, CD1B, PDE4DIP, CAPN6, RIT2, PROC, SLCO1C1, TMT1A, IL33, ACVR1B, CIC, GABBR2, PCDHB3,
PCDHB17P, ATF6B, ABCA2, KCNJ5, ANP32A-IT1, ANKRD2, ADARB1, TNFRSF13B, BAZ1B, IL17RB, QTGAL, TRAC, TAAR5, SERPINA1, NEBL, NOVA2, UTF1, ADGRV1, JAG1, THAP9, NFKB2, BUB1, KYNU, CDH6, ICAM2,
ZNF695, TMSB4Y, CD79A, LUZP4, AIPL1, LINC00115, ADAP1, ACE, HPSE2, PALM, ITGB1, CD209, GSK3A, STMN4, SAA3P, NEUROG1, YIF1B, UGT2B15, CCL19, CLEC11A, NPR1, PRDX2, PAOX, IL12B, ALOXE3,
SLC1A7, H2BC14, RAD52, AVP, SIRAL2, EMX1, BRF1, ZFP36L1, GABRR2, GAL, GABRG3, OPA3, NR0B1, ADAM23, CYP1B1, CSHL1, ATP2B3, HIVEP3, NACAD, AIM2, EFS, RIMS2, FLT3LG

Decreased expression (98):
ACIN1, ADAMTS3, AFAP1, ALG12, ANKFY1, ANKRD36B, ARHGAP11A, BAG4, BEX1, C3orf52, CA5B, CCP110, CD82, CEP112, CHM, CIRSR, CLDN1, CLDN11, CLUHP3, CPA4, CPNE7, CRYBB2P1, CTSK, EDIL3, EHD3,
ERCC5, F3, FAT4, FGD1, FZD3, GID4, GLCE, GMEB1, GNG11, GPATCH1, GPRASP3, GTF2I, GTF3C5, H2AC11, H2AC17, H4C3, H4C5, HOMER2, HOXA4, HOXB9, HOXC13, IFI6, IKZF5, LMO7, MAGEH1,
MAST3, MLYCD, MTHFD2L, MTMR11, NME5, NOD1, ORAI3, OSTM1, PACS1, PACSIN3, PARD6A, PLSCR4, PRR4, R3HDM2, RABL6, RASSF1, RCBTB1, RNF31, RPL23AP32, SAMD9, SAYSD1, SESN1, SGMS1, SLC25A10, SLC3A1,
SMPDL3A, SOD3, SPATA2L, SULT1B1, TAP1, TMEM53, TMEM8B, TSPAN12, TUBA3C, UGT8, VCPIP1, VWA1, XRCC1, ZBTB48, ZFP30, ZNF230, ZNF273, ZNF304, ZNF33B, ZNF358, ZNF37BP, ZNF767P, ZXDC

Gene list: diethylcarbamazine-5066
